THRA
Homo sapiens, Harmonizome dataset LINCS L1000 CMAP CRISPR Knockout Consensus Signatures

thyroid hormone receptor, alpha. The protein encoded by this gene is a nuclear hormone receptor for triiodothyronine. It is one of the several receptors for thyroid hormone, and has been shown to mediate the biological activities of thyroid hormone. Knockout studies in mice suggest that the different receptors, while having certain extent of redundancy, may mediate different functions of thyroid hormone. Alternatively spliced transcript variants encoding distinct isoforms have been reported. [provided by RefSeq, Jul 2008] (NCBI Entrez Gene Database, 7067)

Link: https://ncbi.nlm.nih.gov/gene/7067
Set type: gene perturbation
Association: gene-gene associations by differential expression of gene A following perturbation of gene B
Measurement: gene expression by L1000 assay

Increased expression (250):
ID3, SCNN1A, CA2, CRABP2, NPIPB3, MAL, PAN2, KLF6, CLEC11A, DEFB1, S100A7, RHCG, SPRR3, COG7, OXA1L, XPO7, KRT13, HSPA1A, EEF1D, IMPDH2, SET, S100A10, DHRS2, ID1, PXDN,
MELK, RAB11FIP1, PAK1, CRYBG1, PITX1, LTA4H, RPL10, UCHL1, RPS4Y1, TFAP2C, SNRPB, EMX2, RSL1D1, NPM1, APEX1, KRT18, TPM2, ANXA2P2, GAB2, TMEM230, PLK1, DLST, RFC2, GALNT14, MTF2,
DDR2, PTK2, ASAP1, PRMT5, EDN3, RMND1, FOLR1, JPT1, TFPI2, CCT4, BST2, MED6, ZMYND8, PODXL, ATP6V1B1, DDOST, GULP1, CARHSP1, MBOAT7, IFRD2, ANXA2, SERPINB2, SERPINB8, NR4A2, MYL6B,
ELANE, ZNF185, SERPINB4, H1-10, PSCA, GUCY2C, RGCC, OAZ1, ABCG2, KRT7, BMP2, MSLN, TM4SF1, PDZK1IP1, CDC42, GTF2H2B, MNAT1, DNTT, SERPINB6, CLNS1A, CAV2, NETO2, SMARCD2, HNRNPA1, RASA4,
SHCBP1, PCNA, DMAC2L, UBXN7, LIG1, SPRY4, HSP90AB1, RPP14, SRPX2, ZYX, TBL1XR1, SKA1, PIK3CD, FGFR1, POLG2, KLK8, RHOA, GOLGA8A, SLC6A14, AHNAK, CHEK1, CLPB, NFKBIA, HSPA8, EPRS1,
TNFRSF10B, TGFBR2, LY6D, TCIM, LASP1, PRMT1, TXNL4A, SFRP1, MECOM, BCL6, SERPINB1, SPRR1A, CTTN, TDP1, KDM5D, NKTR, DMTF1, KLK5, PI3, SEMA3A, BCAR3, RGS5, LIAS, HEATR1, ANGPT2,
CDC123, MYBL2, PDK4, ECPAS, HAUS4, RAN, CGRRF1, PSAP, GDI2, EPHA2, MICA, APBB2, MBD1, CNPY2, BHLHE41, ERP29, SSR4, SMAD3, UBE2E3, PTGES3, NHP2, KLK10, ATP5F1B, TUBB2A, BBOX1,
FABP5, RBBP4, KLK7, FLT3, GMDS, RFNG, TGM1, TNNC1, NBEAL2, STON1, BFAR, SLPI, SPRR2B, NOD2, MPO, FOXL2, CASP7, VAMP5, RPS9, ACAA1, ANOS1, HSPB1, CNOT4, ZNF83, COQ8A,
FZD4, PEBP1, ARHGEF10, FLT1, ADAT1, ZNF44, AK2, PTEN, PLIN3, DSTYK, SPRED2, GRHPR, ADGRL2, GUSBP3, IER3, ZFYVE21, LRRC37A3, IL15, GMPR2, NOP56, MRPS16, RPL14, DALRD3, HSPD1, FZD2,
FLNA, SYNGR3, CD200, GINS4, FZD7, MCL1, PRKCA, CAPNS1, EIF4A1, SEC61A1, CYP4B1, SFSWAP, ERAP2, RET, MME, PPARG, IGBP1, DIAPH2, FOSL1, TRAK1, EIF4EBP1, MPHOSPH8, SOX17, DZIP1, OSBPL1A

Decreased expression (248):
APOD, ZIC1, RNASE1, TPSAB1, LTF, CHI3L1, MAP7, TMEM158, GPNMB, PRKAR2B, TDO2, PCP4, GAPDH, SAMSN1, CHST2, OLFM4, SLC26A2, LUM, ZBTB18, CD163, PMP22, TIMM22, TYROBP, MMP9, IGFBP1,
CYP1B1, NIBAN1, FTH1, ENPP4, PID1, SELENOP, C1QA, STK26, CPA3, PTGDS, IFI6, POSTN, A2M, CHN2, MFHAS1, C3AR1, TXNIP, CCL19, H1-2, ASPN, EFNB2, MICAL2, C1QB, PDGFRA, SERPINF1,
HPGD, CD84, PTPRD, PLA2G7, GUCY1A1, CTSK, ADAMDEC1, FUCA1, F13A1, DCN, AGAP1, AZGP1, PLOD2, RRAGA, CXCL14, RAPSN, KCND3, RNF19B, PTK2B, SDC3, ABCA2, PDLIM3, SERPING1, MT1M, TMEM176B,
SLC39A8, PIK3R1, ACTR3, TNFAIP6, HS2ST1, CHI3L2, IL1R1, SCRG1, MAF, LGR5, PLA2G2A, MFAP3L, SRC, XCL1, PLBD1, SOX9, ANPEP, GUCY1B1, COL11A1, CD38, TSPAN4, PLPP3, TEX30, BASP1, GFAP,
SLCO4A1, NFATC3, COL6A3, HNMT, SUB1, CSF2RB, ELN, LMO3, NFAT5, AIF1, CAMP, MAOA, GLS, TSPO, PPBP, IQGAP2, FPR1, DDAH1, CCL13, C2, SLC5A6, SNAI2, EFHC2, SIKE1, ENC1,
FOLR2, GLUL, SH3BGRL, FBLN2, FBLN1, KIAA0513, EPB41L4B, COL1A2, DAB2, CCR1, MANSC1, UGDH, REEP1, VSIG4, ABAT, ALOX5, S100A4, ELOVL5, UAP1, CCL4, RGL1, CYP27A1, FCER1G, KRAS, LYZ,
FPR3, TMEM176A, CCL8, S100A6, SLC25A4, TTC38, NCAM1, NINJ2, WASL, SAT1, TIPRL, FRZB, HPGDS, ATP6V0A1, ZNF423, PRKCB, ANGPT1, SPINK2, FABP1, TPST2, CLGN, MLPH, SYNE1, CD58, ST18,
TPD52, SMC1A, CLEC7A, AKR1C3, RTN1, ACKR3, STAT3, AP2A2, AGR2, VCAM1, RNASE6, HSPA2, TGFBI, KRT19, COL3A1, LRRC15, SMYD3, ARG1, CLDN3, PDZRN3, PTP4A1, GRIA2, AZF1, APMAP, SPARCL1,
TNC, ANXA4, GLRX2, CRISPLD2, PSTPIP2, RAP2A, TMEM106B, FEZ1, GALNT1, NDUFA6, AQP1, IFITM1, BCHE, DEGS1, CPVL, SEPHS2, ALDH3A2, COL6A2, AUTS2, CCL20, COCH, SRPX, DCT, AHNAK2, SSX2IP,
MBL2, LYN, CD209, KLRK1, WSB1, F3, SCARB2, HTRA1, DSP, RNF115, ADARB1, SLA, GCLC, GOLIM4, DEPTOR, ATP2A3, BCL7B, SLC1A3, PLEK, GPM6A, RTN2, APPBP2, RTN3
